Organism: Homo sapiens
Source: Harmonizome dataset LINCS L1000 CMAP Signatures of Differentially Expressed Genes for Small Molecules
Set type: small molecule perturbation
Association: gene-small molecule associations by differential expression of gene following small molecule perturbation
Measurement: gene expression by L1000 assay

Increased expression (40):
- TIPARP (TCDD inducible poly(ADP-ribose) polymerase)
- LGMN (legumain)
- INPP1 (inositol polyphosphate-1-phosphatase)
- SCGB1D2 (secretoglobin family 1D member 2)
- CD38 (CD38 molecule)
- SOX9 (SRY-box transcription factor 9)
- FERMT2 (FERM domain containing kindlin 2)
- YTHDF1 (YTH N6-methyladenosine RNA binding protein F1)
- GALNT6 (polypeptide N-acetylgalactosaminyltransferase 6)
- TMT1A (thiol methyltransferase 1A)
- NSDHL (NAD(P) dependent 3-beta-hydroxysteroid dehydrogenase NSDHL)
- FKBP5 (FKBP prolyl isomerase 5)
- ERBB4 (erb-b2 receptor tyrosine kinase 4)
- GJA1 (gap junction protein alpha 1)
- GLUL (glutamate-ammonia ligase)
- S100P (S100 calcium binding protein P)
- DLX2 (distal-less homeobox 2)
- IGF1R (insulin like growth factor 1 receptor)
- GRB10 (growth factor receptor bound protein 10)
- HMOX1 (heme oxygenase 1)
- NFKBIA (NFKB inhibitor alpha)
- DCUN1D4 (defective in cullin neddylation 1 domain containing 4)
- GDPD5 (glycerophosphodiester phosphodiesterase domain containing 5)
- CCN2 (cellular communication network factor 2)
- ANXA1 (annexin A1)
- PLAU (plasminogen activator, urokinase)
- GLRX (glutaredoxin)
- SERPINA1 (serpin family A member 1)
- TRH (thyrotropin releasing hormone)
- FOXO3 (forkhead box O3)
- SPDEF (SAM pointed domain containing ETS transcription factor)
- PCDH7 (protocadherin 7)
- EDEM1 (ER degradation enhancing alpha-mannosidase like protein 1)
- S100A8 (S100 calcium binding protein A8)
- CTSB (cathepsin B)
- IFI27 (interferon alpha inducible protein 27)
- 1060P11.3
- SERPINA5 (serpin family A member 5)
- TSKU (tsukushi, small leucine rich proteoglycan)
- TBL1X (transducin beta like 1 X-linked)

Decreased expression (36):
- CYFIP2 (cytoplasmic FMR1 interacting protein 2)
- ST7 (suppression of tumorigenicity 7)
- HOPX (HOP homeobox)
- MYC (MYC proto-oncogene, bHLH transcription factor)
- TMEM97 (transmembrane protein 97)
- CCND1 (cyclin D1)
- IGFBP3 (insulin like growth factor binding protein 3)
- YBX3 (Y-box binding protein 3)
- LGALS3BP (galectin 3 binding protein)
- TLE1 (TLE family member 1, transcriptional corepressor)
- GPD1L (glycerol-3-phosphate dehydrogenase 1 like)
- GDF15 (growth differentiation factor 15)
- OXTR (oxytocin receptor)
- KLK5 (kallikrein related peptidase 5)
- GPI (glucose-6-phosphate isomerase)
- SLC16A7 (solute carrier family 16 member 7)
- EIF5A (eukaryotic translation initiation factor 5A)
- SCUBE2 (signal peptide, CUB domain and EGF like domain containing 2)
- TYRP1 (tyrosinase related protein 1)
- NETO2 (neuropilin and tolloid like 2)
- TSPYL5 (TSPY like 5)
- KDM5D (lysine demethylase 5D)
- GUCY1A1 (guanylate cyclase 1 soluble subunit alpha 1)
- STEAP1 (STEAP family member 1)
- LEF1 (lymphoid enhancer binding factor 1)
- F12 (coagulation factor XII)
- IGHM (immunoglobulin heavy constant mu)
- CCDC85B (coiled-coil domain containing 85B)
- RPL31 (ribosomal protein L31)
- FAM30A (family with sequence similarity 30 member A)
- CXADR (CXADR cell adhesion molecule)
- REXO2 (RNA exonuclease 2)
- HOXA5 (homeobox A5)
- GAS1 (growth arrest specific 1)
- GREM1 (gremlin 1, DAN family BMP antagonist)
- PDLIM2 (PDZ and LIM domain 2)

Gene list: BRD-K07237224_4-chloro-n-(2-morpholin-4-yl-ethyl)-benzamide_VCAP_6.0_h_10.0_um
